Organism: Homo sapiens
Source: Enrichr library Sciplex Drug Perturbation Signatures 2025
Set type: genes differentially expressed after treatment with a drug or compound
Resource: https://jaspar.elixir.no/

Up-regulated or higher (497):
NUMB, PRKCA, RBM6, CDC27, SNTB2, GTF3C2, FMNL2, ATOSA, RNF213, ZSWIM6, VAV3, MESD, ACIN1, RAD21, CNKSR3, NRP1, SLC19A1, APLP2, CALR, KIF18B, COA1, IFITM3, ARHGAP11B, EMC3, ATP1A4,
LNX1, BST2, ATP1B1, OTUD4, FBXO34, FAM168A, STC2, PXDN, RPS28, EP300, BCL2, PPM1D, DRAM1, ZNF85, RPS6KA3, KPNA4, GABPB1, DCDC2, SREBF2, CCDC6, POM121C, ZRANB3, COP1, ASF1B, IDE,
USP14, DHTKD1, ASCC1, PI4KA, CKAP5, TAOK3, VWA8, ITPR2, HACD2, GPHRA, TRAFD1, FLNB, ESR1, PPP6R3, IFI6, PCMTD1, SMG1, ATXN7L1, SULF2, ABCA5, TENM3, JTB, LARGE1, PPFIA1, QRICH1,
LATS1, USP34, ZNF480, DST, ATAD3B, NSMCE2, EZH2, P3H4, RNF216, CHD9, RHPN2, SCAMP2, UNK, CHD6, EBPL, SEPTIN9, FOXP1, NPM1, TRIM4, GPHN, CEP135, NCKAP1, HIP1, RALGAPA1, LY6E,
ARFGEF3, VEZT, BCAT2, ARID1B, ERO1A, CLTC, MARVELD2, PPP3CA, ZNF43, TUBGCP2, UBE2R2, ZNRF1, SCD, PARN, SOX4, ST3GAL3, MAP2K5, RC3H1, ARID4B, CDKAL1, SPIRE1, CYRIB, UBR4, DOCK1, SEC62,
TARS2, SNRPC, CENPE, OSBPL9, LRBA, GPR137C, BMP7, DCAF7, SLC39A6, FAM120A, GDF15, GATAD2B, MKI67, FARSA, KIAA1328, RABGAP1, CLPTM1, PACS2, PIR, EFCAB14, COG4, ATRN, TEX10, H2AC6, PDZRN3,
CTBP2, SLC2A13, DNA2, PDE8A, UGDH, VAPB, LIN9, LEMD3, STXBP4, EIF3H, MAPK14, MAN1A2, NELFE, YLPM1, AAK1, RUFY2, WWOX, KRT8, PPP2R5C, PBRM1, ENTREP1, P4HB, CUL3, TRERF1, QKI,
EPB41L5, CARM1, MYBL2, MANBA, SENP5, PARD3, LLGL2, SLC35E1, SERINC3, GNAS, MIB1, MAL2, AKAP1, MARK3, TRIO, PIK3R1, CHORDC1, EIF4G3, GART, GALNS, SEC61A1, SRRM2, SRPK2, PCNX1, RFC2,
STX12, PTEN, PTPRF, LRP1B, TANC2, BCAS4, TANC1, SPAG9, TACC1, SFXN2, BCAS3, GOLGA4, DEAF1, CKAP4, EPS15, VPS45, RACGAP1, CRIM1, STT3B, RAD23B, TMED3, DNAJC5, UBE3C, PSME4, DMXL2,
TXNDC12, SMC6, USP32, MACROD2, RUSC2, TLK1, DOCK6, SESN1, CTNND2, CCT4, CEACAM6, ABHD2, EHMT1, PANK3, SLC15A4, PSMA1, HERC4, GTPBP4, EML4, KATNIP, NCOA7, SORT1, TOP2A, SHISA5, CDC50A,
WDR33, PRKAR2A, NT5C2, FDPS, PHACTR4, ZNRF3, SLC25A12, LIN52, ERC1, ARMH3, POLE, BRIP1, WAC, SLC12A2, OSBPL8, TMCC1, SNX14, SIPA1L1, PITPNC1, BACE2, FBXW11, BLTP2, CNNM4, MECOM, NFX1,
ADGRG6, TBL1XR1, B3GALNT2, DENND1A, RAPH1, ANKRD28, ARID2, PLEKHA7, ING5, STRBP, CD164, TFAM, ELL, GAN, CTSD, ATP2A3, SLCO3A1, ZC3H13, DDX55, CTNNA1, APOLD1, LMBR1, MYL12A, ARHGEF3, ARHGAP32,
ZFAND3, RSRC1, UPF3B, ASH1L, PACS1, MAPKAP1, SSH2, RNF167, BMPR2, LARP4, IKBIP, BABAM2, MYO9B, ALCAM, DIP2C, POU2F1, NDUFS1, SETD3, TTF1, SLC39A8, TESK2, LRP6, KPNA2, ZKSCAN1, CAPZA1,
ERBB4, BSG, HP1BP3, CAB39, CDYL, NRAS, LAMP2, UGCG, CCAR1, CDC42BPA, CST3, NBEAL2, RERE, NIPBL, STAU1, CERS4, CDPF1, NLK, MTM1, EXOC6B, HIPK2, NEMP1, RGS17, TUG1, CPNE3,
ARHGAP5, NBPF1, PDS5A, AVL9, CPT1A, PKP4, ANKRD17, TNFRSF11B, WWC2, PHF20, PGRMC1, GINS2, XPO4, ATP2B1, PTPN13, RHBDD3, SKA2, ZNF83, MGAT5, TTC7A, SLC39A10, BIRC6, RBFOX2, FKBP15, ANKRD13D,
FREM2, MAPK6, GPC6, NSRP1, WDR27, PICALM, PRPF8, SLC30A9, PSMD3, NRG3, PI4KB, NAT8, PSD3, CEP104, CCNT1, NCOA2, MMAB, YARS1, TUBD1, PDCD4, SETD2, TCF12, GHITM, POLA1, SLC25A25,
PTPRG, TOM1L2, PRKD2, PPP4R3A, KDELR2, RCOR3, NUP35, PHF12, LURAP1L, ZNF66, GREB1L, PACSIN2, KHDC4, GNB1, ATP11C, VCP, CCSER2, CUEDC1, ZNF217, PLEKHA5, HS6ST3, PER2, WIPI1, PPIB, ENSA,
POLK, TKT, NHS, CDK19, MARK2, SLC25A2, GRHL2, MALRD1, DLGAP5, FLNA, PMEPA1, KRT19, TBC1D10A, WASF2, PTPRK, RNF40, ARIH1, TMEM192, CYP20A1, WDR62, RAD51C, RAB7A, TNFAIP8, SPTAN1, SCFD1,
ARHGAP21, FBXL17, CUX1, MACF1, PHTF2, SIL1, KPNB1, FAM177A1, KANSL1, TUBB4B, CDK5RAP2, PIGU, DNMT1, XXYLT1, SIDT1, MYOF, MBOAT1, EPHA4, REV3L, NUP210L, AURKA, LGALS3BP, PRPF40A, REEP3, SMG6,
TAF4, B2M, HSPA8, OCIAD1, SQLE, PHKG2, SPATS2L, YTHDC2, GLCCI1, MAST2, ZNF680, METTL16, SETD5, AGAP1, NEO1, MED13, DNM2, MPG, MRTFA, CERS2, TTC3, ARMH4

Down-regulated or lower (500):
SERPINA2, TMSB4X, IDI1, RFWD3, SKIL, RAB11FIP1, XRCC6, TPI1, PABPC1, TFDP2, TTC19, RPL4, NUCKS1, SSR2, ACTN1, SUMO2, CERCAM, SKIC3, RPL10A, CAND1, SMIM14, PPIP5K2, RPS9, DCAF5, RPL18,
ENO1, BTRC, CLIC4, H3-3B, IRS1, NT5DC3, AURKAIP1, MECP2, EIF4A1, SPATS2, PPP1R12A, FOXJ3, FAM13B, NOS1AP, CLPX, EIF3A, POLR2L, PHF21A, MCM7, PPIG, PCNT, GABPB2, UBTF, RPL30, TPD52L2,
CDV3, RPL28, TAMM41, ANO6, AREG, F11R, RPLP0, LSR, RAB40C, DYNLL1, NRCAM, RERG, FBP1, SLC25A21, RPL3, ARIH2, RPS23, GPATCH2, HEATR6, PROC, LAPTM4B, KYNU, PLEC, SARS2, TOB1,
ATP8B1, RPL23A, H2AJ, USP3, RAI1, SAMD12, PCF11, CFDP1, TUBA1B, SRGAP1, CRLF3, BLVRB, GAPDH, ADIPOR2, TCP1, MAZ, MAVS, TMED8, RPL23, TLK2, SYNGR2, TMSB10, IGF1R, SMARCD2, ANXA4,
PDE7A, RPL38, ASCC3, GNG5, TMEM131L, EPS15L1, ANKRD11, FUT8, RB1CC1, NCAPD2, MAP4K3, TSG101, RPS6, RPL12, ATP6V0E1, RPL29, NPAS3, NALF1, COX6C, GNPNAT1, MYB, ARFGEF1, FGF13, CENPB, ANO10,
C1QBP, HNRNPDL, TRIP12, MYH9, KDM5B, TMEM178B, SEC31A, HSPB1, RMND5B, IFNAR1, SCAPER, NECTIN2, EIF3D, HSPA9, SPIRE2, QSER1, SLX4IP, ARPC3, ADNP, SMARCA4, TAGLN2, TSPAN31, ITFG1, PPM1H, CTSB,
VEGFB, INPP4B, BLTP1, THADA, DLGAP3, PCDH7, ADGRV1, AP2M1, CMC2, SMURF1, LONRF2, NUP153, MDGA2, MAPK1, BICRAL, XRCC5, ICA1, RMDN1, WWTR1, SINHCAF, IER3, FLII, SBNO1, PTK2, TPM1,
AP2S1, HNRNPR, CCDC47, RPS20, CSDE1, CHEK2, ITPK1, DDX46, MRPL13, IDH2, PAK4, KDM3A, HCFC1, EEF2, CXXC5, FRYL, COPB1, MRFAP1, RPL37A, NCOA3, PDCD5, CMSS1, FUBP1, SEMA3C, POLR2A,
GULP1, HSP90AA1, NUMA1, BTN3A3, RPS18, TPM4, GALNT10, RUNX1, SNRNP70, RCOR1, PBX1, RAB31, KMT2E, RPS11, PREX1, PRR11, IQANK1, EIF5, TMED10, RRBP1, HNRNPA1, KDM7A, MAP4, TCF25, HSF1,
GNAI3, ATP6AP1, PKD1, KCNK6, CPA6, IFT43, CAPZB, S100A11, ARPC1B, RACK1, THBS1, SET, GSE1, RPS21, RHOBTB3, INPP5A, COX4I1, RPL31, IPO9, RAB30, CD81, DAAM1, ANAPC5, LMNA, ST8SIA6,
ZBTB20, PPIA, AHCYL2, PAWR, CUL5, RPL35, HIVEP3, NFATC2, SERF2, ATP5MC2, CDK13, LOC112694756, ORAI2, RPL7A, TMEM65, UBE2H, SECISBP2, ZNF367, UCP2, TUBB, ZNF148, TFF1, SCAI, FOS, MAPK3,
ACTG1, CEMIP2, CATSPERG, RPL8, ATAD2, RPL34, H2AZ1, PBX3, POLR1A, NMD3, TPM3, JUP, POGZ, RPS8, SLC52A2, UBA1, KIF13B, OXR1, NONO, ADAMTS17, NR4A1, GDAP2, MYO1B, KAZN, MTR,
FAU, MAGED2, THOC7, RPS17, ANKRD50, TMEM120B, AXIN1, GREB1, PIEZO1, NOP58, PARD6B, PRDX2, ANXA2, RPS25, SIK3, VKORC1L1, SYTL2, MBTPS1, BPTF, ADCY1, SMARCAD1, LRIG1, RBM12B, CDK4, RPL19,
CEP350, RPL15, HDGF, EMP2, RPS14, FOXK1, AP3D1, DLG5, GNS, MON2, ZER1, FAM91A1, NCAM2, RPS12, ERC2, JMY, GFRA1, CHD3, NHERF1, NUBP2, KIAA1958, RPLP1, RPS7, DDX6, DYRK1A,
RPL9, MED13L, HAUS6, EZR, RPL37, TNPO1, VCL, RPLP2, PRNP, UBA52, PTPN4, TTC17, MBTD1, RDX, CD9, NR6A1, ZWILCH, BTBD9, MRPS25, YWHAZ, EVL, REEP5, NUP155, RPSA, RPS4X,
GMEB1, RPS10, TRIR, MIA2, GLG1, ARTN, NAALADL2, GPATCH8, RPS3, TAF7, ASXL1, TBC1D14, RREB1, TRIM24, KRT80, JARID2, AMZ1, MRPS34, ATP2B4, AFF4, SSR4, GFOD2, DNM1, RPS24, ESD,
SDK1, TRAM1, RTN4, CDC25B, MCM6, PCED1B, EEF2K, RPL36, KDM2B, TMEM18, ZFP36L1, HNRNPF, FZR1, SLC7A2, PRDX1, RANBP17, RNF19A, UBC, LITAF, CCT3, MRPS27, APPBP2, RBBP6, YME1L1, RPS16,
TCF20, SCARB2, PTPRA, B4GALT1, CBX3, UBB, VMP1, RPL7, EPN2, CBFA2T2, DTD1, NIPSNAP1, REST, ACTN4, EXOC7, SELENOI, ARMC10, DSPP, DEPTOR, MYO1E, PSMB7, EIF3G, MYL6, SLC6A4, CD59,
SRRM1, TMX1, MRPL57, ATMIN, APOD, LTBP3, PHC3, LDLR, EIF1, RPS2, RBM39, CSNK2A2, IQCE, MACROH2A1, DSTN, YWHAE, KRT18, RPRD2, RPL13A, WWC1, SGCG, TRIP11, KIAA1671, BZW2, MEIS1,
OGDH, TRIM33, PCGF6, TMEM87A, ZFAND6, NAV2, CCT5, TPT1, PRDX5, DGCR2, FXYD3, ARPC2, CSNK1A1, SAPCD2, MROH1, NPRL3, PHB2, SLC24A3, H2AX, AGR2, MIDEAS, BDP1, MAGI3, HIF1A, CENPP

Set: MCF7 ABT-737 10NM 24H
